Organism: Homo sapiens
Source: Enrichr library LINCS L1000 Chem Pert Consensus Sigs
Set type: genes differentially expressed after treatment with a drug or compound
Resource: https://maayanlab.cloud/sigcom-lincs/#/Download

Up-regulated or higher (245):
NR4A2, HGD, DDIT4, BRD4, GLOD4, OPHN1, FAT1, CFD, PSMG1, EPCAM, CNIH1, STXBP3, TBPL1, BLCAP, LIMS1, KLF10, PRKCB, OSR2, GNPTAB, VAMP7, RRM2, OSBPL8, CCNL1, NEK7, FZD6,
POLG2, SGPP1, SGCE, RGS4, PRR11, MMP11, BMPR1A, RNF13, TCF12, SGK1, SERPINA6, PRIM1, MRPL18, HMGB3, TMEM165, CCP110, USP1, PCMTD2, SPCS3, PIK3R1, ATP9A, NKX2-2, STAT1, IFT57, BDNF,
SNAI2, NUSAP1, FOXC1, CSRP2, PHKA1, ZWINT, BBX, GLUL, CENPU, ARID5B, SAP30, IER5, HPF1, VGLL4, ZFP36L1, ZNF277, TMED5, PLAGL1, TMEM106B, SCRG1, PEX11A, C2CD5, APOD, DCPH1, TMEM70,
MAGEB2, GSTA4, CLDN8, ELF5, KDM5D, RTN1, HMGB2, LDLRAD4, HPGD, POLR2K, TRAPPC3, HSD17B11, STX16, HSD17B2, RHOB, KAT6B, SCD5, ZNF451, MAGEH1, SELL, PSMA2, CLGN, ASF1A, GDF15, LRRFIP1,
BTG3, MFSD6, RSRP1, EIF1B, SH3YL1, SYK, PHLDA1, PRKACB, TTC17, ARL5A, CEMIP, TGIF1, RALA, TOB1, WIF1, GINS1, DHRS2, SMC4, LACTB2, REV3L, KRIT1, JMJD6, STEAP1, RAMP1, IRF2,
NR0B1, HIP1R, WSB1, TPD52L1, UNC50, ENY2, ZFAND1, RBP1, LAPTM4A, COL4A3, IFI44, SLBP, ARL4A, DSP, RMI1, ZBTB20, TMEM50A, BGN, PAGE4, BEX1, TKT, RAB5IF, HIRA, ATP1A2, TOP2A,
ENPP1, SLC38A2, CGRRF1, CLEC11A, DUSP11, ST18, SPTSSA, ANKMY2, KRCC1, RNASE6, ITGB3BP, MAOA, MNDA, SH3BGRL, GPR17, SERINC5, PHTF2, LYPLA1, UBQLN2, HELLS, MSH6, RAD23B, BAG2, ARNT2, SQLE,
ALOX5, TPBG, BCHE, FZD1, DNAJB1, CCNC, PDIA3, THBS2, SEPHS2, DNTT, CDKN1B, TXNDC9, RMND1, MAGT1, ATF1, GNAS, MFAP4, PLPPR1, TIMM9, SERPINA7, NCOA4, ATP2A3, ADAT1, SLC6A14, AKR1B10,
ALCAM, ATAD2, RAD9A, CLEC7A, ISOC1, RAP2A, SNAP25, RFC4, COL15A1, EPS8, MOB4, CDC42EP3, ATP1B3, HOXA10, GJA1, INHBA, TMT1A, FADD, GPRC5B, FAM111A, SNAP23, VAPB, MYO5C, TNFAIP8, IDH1,
CEBPB, TSPYL1, YKT6, GGH, PPFIA1, TSC22D1, HHEX, CYP2E1, ANO1, SCPEP1, CD52, ANKRD11, ATG3, PTP4A1, ADGRG6, RCN2, DNAJB9, SLC1A1, PDGFC, COXFA4

Down-regulated or lower (246):
NNMT, PDLIM4, DEPP1, RUVBL1, PI3, ASNS, NOP16, SLC7A1, SLPI, FABP4, NINJ1, ZNF532, CHST15, PGBD5, DLC1, CRISPLD2, CNN3, SPAG4, MUC1, ABCC3, STAT4, PRKCH, CYP26A1, PIP4K2B, RRP12,
SLIT2, GAL, TENM4, QDPR, ST6GALNAC2, FLOT1, HLA-F, RCAN1, SEMA3F, CNR1, RGS13, STAP1, NID1, EMP1, RAB1B, HSPB8, SLC43A3, TSPAN4, EZR, GADD45B, PDZK1IP1, CXCL5, CA12, DHCR24, SNRPF,
BYSL, XPO7, DBN1, RBM34, EMP3, ACAA2, HSPA4, LYVE1, PRDX2, BBOX1, MMP9, ASS1, COL4A1, RAB20, ARHGEF12, MAP4K4, KLF7, SLC39A8, FBN2, DCHS1, TCIM, PXN, SLC75A1, TNS3, CYBA,
PIK3CD, TRIM16, CCL2, CCN3, FJX1, CARMIL1, CLTB, SORL1, LARS2, BIK, SOCS1, CFI, CRYAB, RRAGD, SCGB1D2, HLA-DQA1, TNFRSF9, XK, VNN1, RRP8, CNIH3, ERBB2, CDH6, MYO7A, POLR1C,
PFKP, FSTL1, ITIH5, CEACAM1, EHD2, SINHCAF, CAVIN3, IDO1, IFITM2, LGALS1, TUBB2B, TTC38, NELL2, SNTB1, IFITM1, CHD7, SNCA, TNFAIP6, IFITM3, SMYD3, TFF3, CCN1, SCRN1, LHFPL6, COX17,
AQP4, BCAM, KIAA0040, PLEKHM1, PPP2R2B, PPP2R2A, SRPX2, LAMC1, SCGB2A1, GAP43, DYRK3, RUSC1, GALC, LOX, HACD3, MAL, ACLY, NQO2, CPB1, CHRDL1, RASGRP1, VIM, RND3, KLK11, DIPK1A,
HLA-B, ZBED2, PPL, SLCO4A1, ADIRF, SLCO3A1, BEX3, TATDN2, FN1, PLXNC1, COXFA4L2, PPARG, PSMB8, TUBB2A, CSF2RB, ANO10, SLC22A4, SMYD2, TMPRSS3, MXRA5, PSMB9, GPI, HOMER2, SELENBP1, ATF3,
MCAM, KCNJ2, ABLIM1, TLE1, SEC14L1, SERPINB6, PDGFD, EIF2S3, ANXA2, YME1L1, PSMB3, MTCL1, P4HTM, LPL, CRABP1, SLC1A3, STX1A, MAN1C1, SERPING1, SLC16A1, DUSP14, MDFIC, BMP2, FLT1, FOLR1,
RFTN1, FAH, SYNPO, MMP10, SEL1L3, GPX3, ID1, SDC4, GAS7, LY75, SMAD7, FKBP10, PAX8, CAPG, WDR1, CDA, PARVB, AHNAK2, CHMP2A, LASP1, ACSS3, POLR2L, TNFRSF17, CYP1A1, FOXO1,
PFKM, DRAM1, PLTP, RELB, VWA5A, WDR7, OLFML2A, PKM, TM4SF1, KCNJ15, FBL, KLK10, ADAMTS1, ELL2, TAP1, NFKB1, IGFBP2, CCND2, BASP1, OSBPL10, CXCL14

Gene list: Efaroxan
